Organism: Rattus norvegicus
Source: Enrichr library Gene Perturbations from GEO
Set type: genes differentially expressed after knockdown, knockout, mutation or overexpression of the named gene
Resource: http://www.ncbi.nlm.nih.gov/geo/

Up-regulated or higher (321):
Abracl Actg1 Adgrg2 Alcam Ankfy1 Anp32a Anxa1 Arf1 Arf4 Arpc2 Arpc3 Arpc5 Aspn Atp5f1a Atp5f1c Atp5mc2 Atp5pf B2m Bgn Bnc2 Boc Brcc3 Btg1 C1s Cacybp
Cbx1 Ccl2 Ccnd2 Ccng1 Cct2 Cd81 Cdc42 Cdk1 Cks2 Cltc Cnbp Cnih4 Cnn3 Col1a1 Col1a2 Col3a1 Col5a2 Colec12 Commd3 Cox5b Cox6a1 Cox8a Cst3 Ctdsp2 Ctnnb1
Ctsl Cul4a Cycs Cyfip1 Dab2 Dars1 Dcn Dcun1d5 Ddx5 Dnajc15 Dock7 Dpt Dpysl2 Dstn Dynll1 Eef1a1 Eif2a Eif3i Eif3m Eif4ebp2 Elob Eno1 Eny2 Ezr Fam120a
Fbl Fbn1 Fbxl5 Fkbp3 Fn1 Fstl1 Tbrg1 Gapdh Gas5 Ggact Gja1 Glrx3 Gpi Gpx8 Gstm5 Gstt3 Gtf2a2 H2az1 H3f3b Hat1 Hexim1 Hibadh Hint1 Hmgb2 Hmgn2
Hsd11b1 Hspa5 Id2 Idi1 Ids Ier3 Ifitm1 Ifitm2 Igfbp2 Igfbp7 Ilk Itgb1 Kdelr3 Kpna2 Krt18 Krt7 Lamp2 Laptm4b Lgals3 Gon7 Palld LOC100360491 LOC100362049 Ndufs6 Rbbp4
LOC689329 Tatdn1 Lrrc58 Lsm5 Ltbp4 Lum Ly6e Lypla1 Lyz2 Macroh2a1 Magoh Manf Matr3 Mgat2 Arxes1 Mgp Mgst1 Mpc1 Mrpl22 Mrpl32 Mrpl43 mt-Co2 mt-Cytb mt-Nd1 mt-Nd2
mt-Nd3 Mtx2 Myl12a Nbn Ndfip1 Ndfip2 Ndufab1 Ndufb1 Ndufb11 Ndufb4 Ndufb6 Nedd4 Nedd8 Nfat5 Nid2 Nme2 Npl Npm1 Nptn Nrp1 Ogn Ostf1 Nupr1 Pclaf Pcna
Pdcd10 Pdcd5 Pdcd6 Pdhb Pdia6 Peli1 Pgam1 Pgk1 Pgm2 Pgpep1 Pgrmc1 Phf5a Plagl1 Plp2 Pnrc2 Polr2b Polr2j Polr2k Postn Prdx2 Prdx3 Prmt1 Prnp Prpf38a Prss23
Prss35 Psma1 Psma2 Psmb2 Ptp4a1 Qki Rab1a Rack1 Rad21 Rbbp7 Rbm3 Rbms1 Rbp1 Rcn1 RGD1311745 C18h18orf32 Rbbp4l1 Rbis Rpa3 Rpl10 Rpl10a Rpl12 Rpl13a Rpl15 Rpl17
Rpl21 Rpl22l1 Rpl27 Rpl30 Rpl34 Rpl35 Rpl36a Rpl37 Rpl38 Rpl39 Rpl39l1 Rpl4 Rps12 Rps15a Rps20 Rps25 Rps5 Rps7 Rpsa Rtn4 S100a10 S100a11 Sdcbp Sec61b Sec61g
Sec62 Selenop Sema6d Serinc1 Set Sf3b1 Sfr1 Sh3bgrl Slc25a24 Slc25a5 Slc38a2 Slpi Smurf2 Snrpd3 Snrpel1 Snx2 Sorbs2 Sparc Spcs3 Spp1 Sptssa Srrm2 Stmn1 Suclg2 Sugt1
Sv2b Syne2 Tacc2 Tceal9 Tcf21 Tfdp1 Them5 Timp1 Tmem123 Tmem132a Tmem14c Tmem176b Tmem184c Tmsb10 Tmsb4x Tpm4 Tra2b Trio Tsc22d2 Tsn Tspan3 Tspan6 Txn1 Txndc12 Uba2
Uba3 Uba52 Ube2d3 Ube2e3 Ube2v2 Ufm1 Unc50 Uqcrb Vdac3 Vim Vmp1 Wdr45b Xdh Ybx1 Yipf5 Ythdf2 Ywhae Ywhaq Zdhhc20 Zfp280b Zfp36l1

Down-regulated or lower (279):
Slc25a51, Rpl22, Pfdn5, Eef1d, Rpl9, Sec13, Dennd4c, Cxxc5, Klhl8, Swi5, Timm23, LOC100360507, Upf3b, Cdkn1c, Fxyd3, Cops9, Nsmce1, Eif3g, Txnip, Vrk3, LOC683034, Hspa8, Tle6, Erh, mt-Co1,
Ptgr1, Lyar, Spcs1, RT1-CE12, Morf4l2, Sdf4, Lsm14a, Rpl3, Psmc2, Tuba1c, Zcchc18, Zfp57, Fubp1, Uqcrc1, Rad51c, Impdh2, Atp5mk, RT1-A3, Timm13, Ndrg2, Marcksl1, Stambpl1, Dppa3, Cd74, Akap8,
Mterf4, Ivns1abp, Psmb7, Ublcp1, Med17, Rps21, Arpc1a, Glo1, Stk3, Morf4l1, Rplp0, Gstp1, Bod1, Atf1, Arl15, Rps4x-ps13, Id1, Rpn2, Zp2, Eef1a1l2, Lgals1, Dnmt1, Serbp1, Tdrd1, Nucleolin,
Rplp1, Ccno, Fam50a, Gdf9, Sf3b5, Tf, Zp3, Tmem41b, Psmg2, Snrpd2, Mis18a, Hspa4, Cpeb1, C1qtnf12, U2af1, Rflna, Tex15, Sf3a3, Rps10, Hmgn1, Hbb-bt, Uchl1, Tmed2, Sod1, Psap,
Actb, Snx6, Prdx1, Rab9a, Cstf2t, Supt4h1, Atp5mg, Rpl11, Ptbp1, Rfc3, Pcbp1, Cat, Fth1, Zfas1, Ranbp6, Apoc1, Slc12a2, Rpl27a, Tspan8, Ly6c, Fam98a, Eef2, Ndufa2, Rpl24, LOC100910406,
Ctsb, Tm2d3, Cct4, Stx8, Spon1, Isg15, C1qbp, Cnot10, Id3, Cox7b, Bmpr1a, Eef1g, Mtmr14, Aldh1a1, Dnaja2, Hspd1, Ndufc1, Ppp2cb, Rps9, Clk1, Sqle, Eci2, Rps6, Sumo1, Washc5,
Zfp330, Rps2-ps42, Adipor1, Parl, Rps16, Prph, Dync1h1, Ndufa11, Hint2, Ifi27, Gprasp2, Cept1, Ifi27l2a, Gm2a, Eif1b, Rpp14, Rps3a, Ckb, Zfp622, Ung, Ndufc2, Kctd10, Upf2, LOC100912996, Atxn7l3b,
Gyg1, Pla2g2a, Cops4, Hnrnpc, Srp68, Trappc3, Gnl3, Rpl5, Olfml3, Emilin2, Rpp21, Eif3d, Psme3ip1, Psmg4, Qars1, RT1-T24-4, Ei24, Mmp14, Ywhah, Fam111a, Hnrnpm, Cd99, Dtd1, Psmb6, Cdkn1b,
Kcmf1, Rps11, LOC257642, HBA1, Sarnp, Cd9, Iscu, Slc6a6, Ciapin1, Gsta4, Spn, Snu13, Gabarapl2, Rps4x, Rpl7a, Uqcrq, Ccdc124, Rpl23, Rps18, Noct, Rps28, Bst2, Itpr3, Urod, Aprt,
Skp1, Nop53, Nsa2, Rpl41, Hsp90b1, Rps14, Cox6c, Sacm1l, Polr3k, Ubc, Ppp2r1b, Ech1, Tnip1, Dynll2, Rnf26, Pdia4, Rps24, Lamtor2, Ooep, Ddx24, Esrp1, Ctnnbl1, Rpl29, Sat1, Rhoa,
Rps6ka6, Ndrg4, Commd8, Vhl, Akr1b1, Eif3k, Uqcrfs1, Copa, Tpt1, Ap2s1, Rps23, Rps27a, Eif4a1, Gdpd1, Lcn2, Dazap2, Tmem168, Rps3, Rps8, Mrps23, Ccdc47, Phb1, Hbb-b1, Serpine2, Parp1,
Rpl18, Eif5a, Ppp1cc, RT1-T24-3

Set: NTRK3 drugactivation rat GSE20358 sample 1898
Study: GSE20358
